MYOD1 MUT MOUSE GSE6487 CREEDSID GENE 1180 UP
Mus musculus (genes given as human orthologs), ChEA3 benchmark signatures

Content: genes that go up after a single transcription factor is knocked out, knocked down or overexpressed (GEO study)

Genes (277):
AKAP12, PSAP, CTNNB1, PRDX2, CLIC1, GET3, RPL38, RPS23, COL4A1, SHISA5, PDGFRB, FCF1, CBX3, COL6A2, OAT, ZCCHC24, CXCL12, NACA, NPTX1, CRTAP, HSP90B1, SEC61B, CST3, ARPC3, GASK1B,
CYB5A, LPL, CEBPB, EMILIN2, GSTO1, ITGB5, NFIX, CALM2, IFITM3, SSR3, ARF1, UGT1A10, B4GALT1, DDAH2, BASP1, TMBIM6, TMSB4X, ANXA3, NFKBIA, LHFPL6, MYADM, COL6A1, PDPN, PTN, CLMP,
SLC25A1, SELENOK, TNC, MYH9, TCEAL9, CCL2, HMGB1, RPL13A, CFL1, PTMA, STMN1, S100A13, RPLP2, DCN, B2M, COL5A1, KCTD10, FABP5, BEX3, P4HB, PPIA, TPM4, RAB9A, RBM3, DYNC1LI1,
RHOC, CBFB, PKD2, TSC22D1, EFEMP2, MARCKS, CRABP1, ANXA2, PEG3, IDH1, GHR, CNN2, SNRNP27, SPP1, PTMS, PGRMC1, CTSB, SERPINH1, EEF1A1, RANBP1, SH3BGRL, COL6A3, ATP6AP2, SAA3P, EGR1,
TIMP2, IFITM2, PLP2, ASAH1, TPT1, ARPC5, RPLP1, PDLIM2, AHNAK2, THBS2, ERP29, SWI5, S100A4, MMP3, MORF4L1, RPS12, ASPN, RHOA, PLPP3, COL5A2, CSTB, TKT, LMO4, MTCH1, KDELR1,
ADAMTS1, TCEAL8, GLMP, TAX1BP3, KXD1, CD248, LOXL1, RNH1, H1-0, BGN, TAGLN2, ARHGDIA, LGALS1, THBS1, TWIST2, ALDH1A1, WASF2, ARPC1B, RPL4, LITAF, TAMALIN, DPT, RPL36A, SEC31A, SLC39A1,
MORF4L2, COL4A2, ACTB, ANXA1, POSTN, RACK1, CDH11, FN1, TIMP3, PCOLCE, KDELR2, MMP14, ACAT2, FDPS, DRAM1, SFR1, S100A11, TUBA1A, SRP72, YWHAH, IL33R, ATP6V0D1, RPL41, RPL7, H3-3B,
ACTN1, FSCN1, CALR, RPL18A, RPS2, FZD2, CMTM3, COL1A1, RPS27A, CXCL1, PNP, SLC25A4, ARHGDIB, SEC23B, S1PR3, LAPTM4A, ZFP36L1, RPL7A, APRT, SERP1, H2AZ1, ALOX5AP, TMEM176B, HSD17B12, ATF4,
GAS1, RPL5, INSIG1, MN1, HMGN1, GRN, FBLN2, RPL23, S100A6, NPM1, SERPINF1, COL3A1, THY1, SELENOF, SQSTM1, F2R, CNDP2, TXNDC5, SLC3A2, DPYSL2, RPLP0, ANAPC5, TM4SF1, ESD, CDK1,
FLNA, NPC2, KRTCAP2, CALD1, SERTAD4, OAZ1, PCDHGA10, FSTL1, MMP2, ENPP1, PCNA, PTGES3, PDIA3, TPM3, TPP1, ANXA5, RPL36AL, FNDC3B, ANKRD1, IRS1, FNIP2, MT1A, SCPEP1, GSN, SARAF,
CKAP4, ATP5PD, CLTA, SEC61G, COL1A2, RPL10, TMED9, S100A10, ACTG1, VIM, ANP32B, CCK, RPL37A, DNPEP, TMSB10, DYNLRB1, MANF, TIMP1, ASS1, CCL7, ATP6V1A, CKS1B, BICC1, FYRD1, AP2M1,
SRSF5, SLC24A3
